CPC012 PHH 24H-BRD-K11758216-10.0
Homo sapiens, Enrichr library LINCS L1000 Chem Pert

Set type: genes differentially expressed after treatment with a drug or compound
Resource: https://clue.io/

Up-regulated or higher (74):
AHCYL2 AKIRIN2-AS1 ALDH3A2 ANKRD36BP2 ARMC9 ATP2B2 ATP6V0C BLK CCNC CD44 CELF2 CIZ1 CLDN7 CPNE6 DLGAP1 DTNA DUT FN1 G6PC2 GABRR2 GLUL GREM2 GRN H2BC4 HAX1
HBB HDGFL3 HEY1 HIC2 HNF4A HSPA13 HUS1 ICAM3 ID3 ITFG2 KCNK7 KXD1 MAP2K2 MEIS3P1 MTMR7 MYL9 NBR1 NCR3 NIPSNAP1 NRXN2 NUDT7 PLEKHA6 PLP1 PLSCR2 PLSCR4
PLXDC1 PLXNA1 PLXNB1 PODXL POLR3F POP5 PPFIBP2 RAD50 RFX1 RPL31 SLC29A1 SLC30A10 SLC38A7 SLC5A6 SNAPC3 SQLE SRGN TAF1A TM6SF1 TMEM144 ZNF821 ZNF83 ZNF862 ZNF91

Down-regulated or lower (89):
- ABL1 (ABL proto-oncogene 1, non-receptor tyrosine kinase)
- ADA (adenosine deaminase)
- ADAMTS7 (ADAM metallopeptidase with thrombospondin type 1 motif 7)
- ALDOA (aldolase, fructose-bisphosphate A)
- AMOT (angiomotin)
- ANKRD12 (ankyrin repeat domain 12)
- APPBP2 (amyloid beta precursor protein binding protein 2)
- ARMC6 (armadillo repeat containing 6)
- ATF5 (activating transcription factor 5)
- ATP1B1 (ATPase Na+/K+ transporting subunit beta 1)
- ATP5MG (ATP synthase membrane subunit g)
- B2M (beta-2-microglobulin)
- BBIP1 (BBSome interacting protein 1)
- BCAT2 (branched chain amino acid transaminase 2)
- BNC2 (basonuclin zinc finger protein 2)
- CACNB1 (calcium voltage-gated channel auxiliary subunit beta 1)
- CACYBP (calcyclin binding protein)
- CASKIN2 (CASK interacting protein 2)
- CASP1 (caspase 1)
- CCDC144A (coiled-coil domain containing 144A)
- CD81 (CD81 molecule)
- CDK1 (cyclin dependent kinase 1)
- CDK16 (cyclin dependent kinase 16)
- CHEK2 (checkpoint kinase 2)
- CLEC1B (C-type lectin domain family 1 member B)
- CLN3 (CLN3 lysosomal/endosomal transmembrane protein, battenin)
- CRB1 (crumbs cell polarity complex component 1)
- CRISP1 (cysteine rich secretory protein 1)
- CUTA (cutA divalent cation tolerance homolog)
- DAP (death associated protein)
- DDR1 (discoidin domain receptor tyrosine kinase 1)
- DHTKD1 (dehydrogenase E1 and transketolase domain containing 1)
- DKC1 (dyskerin pseudouridine synthase 1)
- DUSP26 (dual specificity phosphatase 26)
- DUSP4 (dual specificity phosphatase 4)
- ENOX1 (ecto-NOX disulfide-thiol exchanger 1)
- EP300 (EP300 lysine acetyltransferase)
- EPRS1 (glutamyl-prolyl-tRNA synthetase 1)
- ESR1 (estrogen receptor 1)
- EXO5 (exonuclease 5)
- EYA2 (EYA transcriptional coactivator and phosphatase 2)
- FBXL6 (F-box and leucine rich repeat protein 6)
- FDPS (farnesyl diphosphate synthase)
- FRZB (frizzled related protein)
- GALNT10 (polypeptide N-acetylgalactosaminyltransferase 10)
- GM2A (ganglioside GM2 activator)
- GYS1 (glycogen synthase 1)
- HSD17B12 (hydroxysteroid 17-beta dehydrogenase 12)
- IDS (iduronate 2-sulfatase)
- IGFBP1 (insulin like growth factor binding protein 1)
- JPT2 (Jupiter microtubule associated homolog 2)
- KIF17 (kinesin family member 17)
- LRP8 (LDL receptor related protein 8)
- METRN (meteorin, glial cell differentiation regulator)
- MISP (mitotic spindle positioning)
- NAXD (NAD(P)HX dehydratase)
- NRG1 (neuregulin 1)
- OGFOD2 (2-oxoglutarate and iron dependent oxygenase domain containing 2)
- PDPK1 (3-phosphoinositide dependent protein kinase 1)
- PLS1 (plastin 1)
- PLSCR1 (phospholipid scramblase 1)
- POLR1HASP (POLR1H antisense, pseudogene)
- PPP2R3C (protein phosphatase 2 regulatory subunit B''gamma)
- PSMD2 (proteasome 26S subunit ubiquitin receptor, non-ATPase 2)
- RABEPK (Rab9 effector protein with kelch motifs)
- RGS10 (regulator of G protein signaling 10)
- RPAIN (RPA interacting protein)
- RPP38 (ribonuclease P/MRP subunit p38)
- SIGLEC7 (sialic acid binding Ig like lectin 7)
- SKIC2 (SKI2 subunit of superkiller complex)
- STX4 (syntaxin 4)
- TBP (TATA-box binding protein)
- TGFB1 (transforming growth factor beta 1)
- TGFBR2 (transforming growth factor beta receptor 2)
- TSLIG2 (tRNA splicing ligase complex subunit 2)
- UGGT1 (UDP-glucose glycoprotein glucosyltransferase 1)
- XK (X-linked Kx blood group antigen, Kell and VPS13A binding protein)
- XPNPEP3 (X-prolyl aminopeptidase 3)
- ZNF148 (zinc finger protein 148)
- ZNF839 (zinc finger protein 839)
- ZNF84 (zinc finger protein 84)
- ZNF93 (zinc finger protein 93)
- ZNHIT1 (zinc finger HIT-type containing 1)
- ZNRF4 (zinc and ring finger 4)
- ZP2 (zona pellucida glycoprotein 2)
- ZPBP (zona pellucida binding protein)
- ZRSR2 (zinc finger CCCH-type, RNA binding motif and serine/arginine rich 2)
- ZSCAN16 (zinc finger and SCAN domain containing 16)
- ZZEF1 (zinc finger ZZ-type and EF-hand domain containing 1)
